CA-88-FC74_1uM
Homo sapiens, Harmonizome dataset NIBR DRUG-seq U2OS MoA Box Gene Expression Profiles

Dose=1uM, Pyrrolo[2,3-d]pyrimidine derivative 9, CDK4 Inhibitors targeting CDK4 (Novartis, 44818950)

Link: https://pubchem.ncbi.nlm.nih.gov/compound/44818950
Set type: drug perturbation
Association: gene-drug perturbation associations by differential expression of gene following drug perturbation
Measurement: gene expression by RNA-seq

Increased expression (8):
RPL35, C19orf33, RPLP1, RPLP2, FAU, RPS15A, RPS13, RPS9

Decreased expression (3):
MCM3, USP7, SLC43A3
